Edoxaban (tosylate monohydrate)_HOP62
Homo sapiens, Harmonizome dataset Tahoe Therapeutics Tahoe 100M Perturbation Atlas

Edoxaban (tosylate monohydrate) perturbation in HOP62 cell line (Tahoe Therapeutics)

Set type: drug perturbation
Association: gene-drug perturbation associations by differential expression of gene following drug perturbation
Measurement: gene expression by RNA-seq

Increased expression (100):
- MYH9 (myosin heavy chain 9)
- FAM13A (family with sequence similarity 13 member A)
- FNDC3B (fibronectin type III domain containing 3B)
- ERRFI1 (ERBB receptor feedback inhibitor 1)
- ELL2 (elongation factor for RNA polymerase II 2)
- PLEC (plectin)
- CD109 (CD109 molecule)
- PRELID2 (PRELI domain containing 2)
- NGLY1 (N-glycanase 1)
- SLC6A6 (solute carrier family 6 member 6)
- PDE10A (phosphodiesterase 10A)
- UBR5 (ubiquitin protein ligase E3 component n-recognin 5)
- UACA (uveal autoantigen with coiled-coil domains and ankyrin repeats)
- OGA (O-GlcNAcase)
- FLNB (filamin B)
- SEPTIN9 (septin 9)
- RNMT (RNA guanine-7 methyltransferase)
- TRIO (trio Rho guanine nucleotide exchange factor)
- KLF7 (KLF transcription factor 7)
- SPAG9 (sperm associated antigen 9)
- MAP4K4 (mitogen-activated protein kinase kinase kinase kinase 4)
- KDM3A (lysine demethylase 3A)
- RPL3 (ribosomal protein L3)
- SHB (SH2 domain containing adaptor protein B)
- TNS1 (tensin 1)
- PLOD2 (procollagen-lysine,2-oxoglutarate 5-dioxygenase 2)
- HUWE1 (HECT, UBA and WWE domain containing E3 ubiquitin protein ligase 1)
- RUNX1 (RUNX family transcription factor 1)
- UBA6 (ubiquitin like modifier activating enzyme 6)
- DOT1L (DOT1 like histone lysine methyltransferase)
- ATP13A3 (ATPase 13A3)
- HIVEP2 (HIVEP zinc finger 2)
- INSIG2 (insulin induced gene 2)
- HELZ (helicase with zinc finger)
- GBE1 (1,4-alpha-glucan branching enzyme 1)
- RASA3 (RAS p21 protein activator 3)
- IRS2 (insulin receptor substrate 2)
- YEATS2 (YEATS domain containing 2)
- ZNF292 (zinc finger protein 292)
- PJA2 (praja ring finger ubiquitin ligase 2)
- MIMS1 (mitochondrial inner membrane structural 1)
- NAV2 (neuron navigator 2)
- SBF2 (SET binding factor 2)
- ARRDC3 (arrestin domain containing 3)
- HOOK2 (hook microtubule tethering protein 2)
- NAMPT (nicotinamide phosphoribosyltransferase)
- JARID2 (jumonji and AT-rich interaction domain containing 2)
- USP3 (ubiquitin specific peptidase 3)
- BNIP3L (BCL2 interacting protein 3 like)
- TNIP1 (TNFAIP3 interacting protein 1)
- CAMTA1 (calmodulin binding transcription activator 1)
- ADM (adrenomedullin)
- IQGAP3 (IQ motif containing GTPase activating protein 3)
- SPTBN1 (spectrin beta, non-erythrocytic 1)
- WDR45B (WD repeat domain 45B)
- CEP250 (centrosomal protein 250)
- AMPD3 (adenosine monophosphate deaminase 3)
- HSP90AB1 (heat shock protein 90 alpha family class B member 1)
- RBPJ (recombination signal binding protein for immunoglobulin kappa J region)
- ESYT2 (extended synaptotagmin 2)
- MSN (moesin)
- CUL4B (cullin 4B)
- UBE2O (ubiquitin conjugating enzyme E2 O)
- SETD5 (SET domain containing 5)
- NUP58 (nucleoporin 58)
- H1-4 (H1.4 linker histone, cluster member)
- NFE2L1 (NFE2 like bZIP transcription factor 1)
- ITPR3 (inositol 1,4,5-trisphosphate receptor type 3)
- PCBP3 (poly(rC) binding protein 3)
- CAPRIN2 (caprin family member 2)
- HNRNPU (heterogeneous nuclear ribonucleoprotein U)
- P4HA1 (prolyl 4-hydroxylase subunit alpha 1)
- PABPC1 (poly(A) binding protein cytoplasmic 1)
- FLNA (filamin A)
- CLIP4 (CAP-Gly domain containing linker protein family member 4)
- GRB10 (growth factor receptor bound protein 10)
- TEAD1 (TEA domain transcription factor 1)
- HERC3 (HECT and RLD domain containing E3 ubiquitin protein ligase 3)
- USP37 (ubiquitin specific peptidase 37)
- PIK3C2A (phosphatidylinositol-4-phosphate 3-kinase catalytic subunit type 2 alpha)
- PPP1R15A (protein phosphatase 1 regulatory subunit 15A)
- FHIP1A (FHF complex subunit HOOK interacting protein 1A)
- SMAD3 (SMAD family member 3)
- RNF149 (ring finger protein 149)
- UBR4 (ubiquitin protein ligase E3 component n-recognin 4)
- AKAP10 (A-kinase anchoring protein 10)
- COL6A2 (collagen type VI alpha 2 chain)
- LCORL (ligand dependent nuclear receptor corepressor like)
- RNF24 (ring finger protein 24)
- MARCHF6 (membrane associated ring-CH-type finger 6)
- CASC3 (CASC3 exon junction complex subunit)
- RLIM (ring finger protein, LIM domain interacting)
- TMF1 (TATA element modulatory factor 1)
- NBAS (NBAS subunit of NRZ tethering complex)
- ZNF148 (zinc finger protein 148)
- CDK19 (cyclin dependent kinase 19)
- MYO1B (myosin IB)
- COPA (coat protein complex I subunit alpha)
- FAM219A (family with sequence similarity 219 member A)
- GALNT2 (polypeptide N-acetylgalactosaminyltransferase 2)

Decreased expression (100):
- GAPDH (glyceraldehyde-3-phosphate dehydrogenase)
- VIM (vimentin)
- MT2A (metallothionein 2A)
- TMSB10 (thymosin beta 10)
- SERPINE1 (serpin family E member 1)
- CD44 (CD44 molecule (IN blood group))
- EXT1 (exostosin glycosyltransferase 1)
- RPS6 (ribosomal protein S6)
- HMGA2 (high mobility group AT-hook 2)
- TPT1 (tumor protein, translationally-controlled 1)
- HSP90AA1 (heat shock protein 90 alpha family class A member 1)
- ENO1 (enolase 1)
- CDH13 (cadherin 13)
- IGF2 (insulin like growth factor 2)
- RPLP1 (ribosomal protein lateral stalk subunit P1)
- FTL (ferritin light chain)
- EGR1 (early growth response 1)
- CALM1 (calmodulin 1)
- ACTG1 (actin gamma 1)
- TIMP1 (TIMP metallopeptidase inhibitor 1)
- NAV1 (neuron navigator 1)
- RPL35A (ribosomal protein L35a)
- COL6A1 (collagen type VI alpha 1 chain)
- RPS8 (ribosomal protein S8)
- ANXA2 (annexin A2)
- CLMP (CXADR like cell adhesion molecule)
- NALF1 (NALCN channel auxiliary factor 1)
- RPS19 (ribosomal protein S19)
- MYO10 (myosin X)
- RAI14 (retinoic acid induced 14)
- RPL12 (ribosomal protein L12)
- CCND1 (cyclin D1)
- ASPH (aspartate beta-hydroxylase)
- RPLP2 (ribosomal protein lateral stalk subunit P2)
- NDRG1 (N-myc downstream regulated 1)
- LAMB3 (laminin subunit beta 3)
- COL5A1 (collagen type V alpha 1 chain)
- HMGA1 (high mobility group AT-hook 1)
- MAP1B (microtubule associated protein 1B)
- RPL9 (ribosomal protein L9)
- RPL31 (ribosomal protein L31)
- RPS16 (ribosomal protein S16)
- LDHA (lactate dehydrogenase A)
- LGALS1 (galectin 1)
- SIPA1L3 (signal induced proliferation associated 1 like 3)
- RPS24 (ribosomal protein S24)
- RPL23 (ribosomal protein L23)
- RPS13 (ribosomal protein S13)
- PTMA (prothymosin alpha)
- RPL34 (ribosomal protein L34)
- PITPNC1 (phosphatidylinositol transfer protein cytoplasmic 1)
- CXCL8 (C-X-C motif chemokine ligand 8)
- MYL12A (myosin light chain 12A)
- TPM4 (tropomyosin 4)
- RPL19 (ribosomal protein L19)
- RPL37A (ribosomal protein L37a)
- ITGA3 (integrin subunit alpha 3)
- GLIS3 (GLIS family zinc finger 3)
- COL1A1 (collagen type I alpha 1 chain)
- S100A10 (S100 calcium binding protein A10)
- RPS23 (ribosomal protein S23)
- VDAC1 (voltage dependent anion channel 1)
- RPLP0 (ribosomal protein lateral stalk subunit P0)
- RPL37 (ribosomal protein L37)
- ZBTB20 (zinc finger and BTB domain containing 20)
- RPL32 (ribosomal protein L32)
- RPL11 (ribosomal protein L11)
- RPL28 (ribosomal protein L28)
- RPL30 (ribosomal protein L30)
- RPS20 (ribosomal protein S20)
- ENO2 (enolase 2)
- IER3 (immediate early response 3)
- RPS3 (ribosomal protein S3)
- KPNB1 (karyopherin subunit beta 1)
- GNB1 (G protein subunit beta 1)
- EGFR (epidermal growth factor receptor)
- IL1B (interleukin 1 beta)
- TUBB6 (tubulin beta 6 class V)
- MAML3 (mastermind like transcriptional coactivator 3)
- ITPR2 (inositol 1,4,5-trisphosphate receptor type 2)
- RPL8 (ribosomal protein L8)
- RPS14 (ribosomal protein S14)
- RASSF8 (Ras association domain family member 8)
- PLAUR (plasminogen activator, urokinase receptor)
- BICD1 (BICD cargo adaptor 1)
- IL1RAPL1 (interleukin 1 receptor accessory protein like 1)
- RPS27A (ribosomal protein S27a)
- ERGIC1 (endoplasmic reticulum-golgi intermediate compartment 1)
- BTG1 (BTG anti-proliferation factor 1)
- RAB7A (RAB7A, member RAS oncogene family)
- RPL27A (ribosomal protein L27a)
- GNAS (GNAS complex locus)
- RPS21 (ribosomal protein S21)
- IL11 (interleukin 11)
- PHLDA1 (pleckstrin homology like domain family A member 1)
- CAPN2 (calpain 2)
- LOC102724023 (glutamine amidotransferase class 1 domain containing 3B)
- AGAP1 (ArfGAP with GTPase domain, ankyrin repeat and PH domain 1)
- RACK1 (receptor for activated C kinase 1)
- B2M (beta-2-microglobulin)
